ESR2 KO MOUSE GSE9371 CREEDSID GENE 2431 UP
Mus musculus (genes given as human orthologs), ChEA3 benchmark signatures

Content: genes that go up after a single transcription factor is knocked out, knocked down or overexpressed (GEO study)

Genes (156):
ABCC1 ACACA ACOT2 ACTA2 ACTG2 ADAMTSL5 ANGPTL2 ANKRA2 APLNR ARL6IP5 ATP1B2 ATP2A3 B3GALT2 B3GNT5 BHLHE40 BPIFA1 CAP2 CASP12 CASQ1 CAVIN1 CCDC85B CCN5 CCNJ CERCAM COL4A5
COLGALT1 COQ10B CSRP1 DAPK2 DBP DKK3 DUSP14 ECHDC2 EIF4A1 EMB EML1 ENTPD4 EPHX1 ETFBKMT FABP5 FAM221B FAM81A FGL2 FHL1 FIBIN FMO3 FN1 GABRA3 GBP3 GBP6
GHRH GPAT3 GPSM2 HEY2 HIGD1C HLF HPS5 HSPB7 HYAL1 ID4 IFIT3 IFNGR2 IGFBP2 INMT ITGA8 ITIH3 ITIH4 IZUMO4 JPH2 KCNAB1 KCNH2 KDELR1 KRT28 LAPTM4A LINGO1
LONRF1 LRATD1 METTL24 MOG MSRB3 MTHFD1L MUSTN1 MYB MYLK2 NABP1 NEAT1 NET1 NOX4 NR1D2 OPTC ORM1 OSR1 P2RX1 PDGFC PECAM1 PER2 PER3 PFKFB3 PFN1 PHKG1
PIK3IP1 PNISR PNLDC1 PPP1R12A PPP1R14A PRICKLE3 PSAP PUS7 RAB5C RGS7BP RHOBTB1 RRAGA RSAD2 S100A8 SCRN2 SEMA3C SERPINI1 SFRP2 SGCA SIRT7 SLC44A2 SMAD6 SMIM5 SOST SPARCL1
SREBF1 SRSF5 STARD3 STK32A SULT6B1 SUSD2 SYNC SYNM SYPL1 TADA2A TAF15 TAPBP TCAP TEF THBS3 TMEM117 TMEM45B TMEM47 TMEM86A TPPP TPPP3 TRAPPC3 TRARG1 TSPAN2 TSPAN4
TSPAN5 UBE2C VASP VWC2 ZCCHC10 ZFP3
